# Lopinavir_MIA PaCa-2

Organism: Homo sapiens
Source: Harmonizome dataset Tahoe Therapeutics Tahoe 100M Perturbation Atlas
Set type: drug perturbation
Association: gene-drug perturbation associations by differential expression of gene following drug perturbation
Measurement: gene expression by RNA-seq

Lopinavir perturbation in MIA PaCa-2 cell line (Tahoe Therapeutics)

Increased expression (100):
SCD, ERRFI1, DST, AHNAK, MACF1, NPM1, FMNL2, SOD2, MYH9, HNRNPA2B1, DYNC1H1, TRIO, LOC112694756, RPL4, EEF1A1, TMSB4X, IMMP2L, HSPA8, RPS12, PGK1, RPL3, UBR4, SMG1, OGA, PLEC,
HNRNPH1, XPO1, RPL23, YWHAG, APP, TPI1, OGT, ANKRD11, RASSF8, RPS18, TPT1, FLNB, HNRNPU, ERC1, NAMPT, KLF6, AHNAK2, CTNNA1, ATP13A3, RPL19, EEF2, CAMTA1, EREG, AGAP1, YEATS2,
EIF1, RPL26, PRKDC, ANKRD36, ZMYND8, LRRC49, IFNGR2, RPL12, PYGL, SPTAN1, HIF1A, RAD51B, EIF4A1, ERBIN, RPS2, VCL, TAF15, UBR5, TBC1D22A, PPFIA4, KMT2C, ANKRD36C, RPL17-C18orf32, YWHAZ, DNAJC5,
PRPF8, DENND5A, CTNND1, MYH10, ANGPTL4, ENO1, RAI1, BCAR3, BIRC2, NBAS, SMYD3, KDM3A, SYNCRIP, RAB27B, SRPK2, USP9X, RAB10, RPL35, MGAT5, TPM3, RPL37A, DSCAM, RAD21, KLC1, HMGB2

Decreased expression (100):
POTEF, GPRC5A, HSP90B1, EGR1, GAPDH, HMGA1, DLG1, ZFP36L1, PTMA, VIM, P4HB, DPYD, RUNX1, CD44, FOSL1, ENO2, TFPI, EIF2AK2, TSC22D1, RIGI, RAB7A, ANXA1, TXNRD1, IFIT2, PLEKHA4,
MT2A, MYADM, KTN1, CCNL1, DDX60L, PHLDA1, SEMA3A, LOC102724023, SEC24A, TP63, IGF2BP2, TNFRSF6B, SYAP1, SDCCAG8, PLSCR1, UAP1, BRD2, SMURF2, NCEH1, TFRC, RABGEF1, TIMP2, JUN, IL1RAPL1, HSP90AA1,
PABPC1, TSC22D2, CFAP299, KPNA4, TOP2A, PODXL, BSG, TOP1, EZR, PMP22, SHC1, GBE1, SERBP1, GLS2, TM4SF1, PARP14, IFITM1, RBM25, ATN1, MYC, FOSB, JMJD1C, ZBTB38, ANKHD1, ARHGAP29,
ARF4, GCNT2, MAP3K14, EPHA4, TNFRSF10D, HM13, HERPUD1, CCDC190, WDR43, PFN1, IFI6, SLC38A1, WWTR1, IGF2BP3, NUCB2, SRGAP1, CADM2, FOS, PCBP2, SPRY4, ZC3HAV1, PPP1R10, DEK, SP100, TIPARP
